Fusidic acid_SW48
Homo sapiens, Harmonizome dataset Tahoe Therapeutics Tahoe 100M Perturbation Atlas

Fusidic acid perturbation in SW48 cell line (Tahoe Therapeutics)

Set type: drug perturbation
Association: gene-drug perturbation associations by differential expression of gene following drug perturbation
Measurement: gene expression by RNA-seq

Increased expression (100):
EGFR, ATXN1, HNRNPA2B1, HMGA2, FAT1, LMO7, MACF1, YAP1, USP9X, HIVEP2, DCBLD2, SMAD3, DSCAM, MYO5B, EFNB2, ARHGAP42, YWHAZ, ITGA2, SRRM2, PRELID2, LAMA4, SNX9, SEPTIN9, VMP1, CPOX,
SLC2A1, USP6NL, ECT2, DSPP, NCEH1, TGFBR2, ZNRF3, SLC1A5, HNRNPU, SFPQ, TTC3, SPRED2, PDE4B, AREG, PCM1, MYH9, MSI2, PPP3CA, RCOR1, OGT, RNF43, SON, MBOAT2, BCL2L1, ZHX2,
ARHGAP32, HOMER1, MAN1A1, SLTM, ALCAM, TNS3, ZSWIM6, ATP2B1, CCSER1, APLP2, SPTAN1, SLC30A10, SLC4A7, DST, SIPA1L1, EZH2, RAPGEF2, ABR, EXT1, MTUS1, HDAC4, DPY19L1, ZNF638, MPP2, CTNNA1,
CSNK1A1, HNRNPC, KMT2C, MIDEAS, HNRNPA1, BIRC3, SPATA13, NAALADL2, PSME4, F2RL1, FHL2, STK24, PHLDA1, NTSR1, HNRNPH1, SGPP2, CLDND1, PRRC2C, KITLG, WSB1, CCNL1, MAP3K20, FNDC3B, EPHA2, RPL3

Decreased expression (100):
CD55, GPRC5A, ACTG1, GAPDH, FRAS1, PTMA, HSP90B1, HDAC2, GPC5, RPS24, P4HA1, HSPA5, IER3, FLOT1, TPT1, SCD, PABPC1, IGFBP3, RPS8, VCL, ANXA2, EIF1, LAMB3, RPS25, RPS6,
FERMT1, ITPKC, LDHA, FHIT, PERP, IMMP2L, SERPINB1, CCND1, RPLP1, TPM4, HSPD1, ATP5F1B, RPL34, ANXA1, HPGD, RPS29, EMP1, RPLP0, RPS15, FOSL1, RPS5, ERO1A, CMSS1, SERINC5, MTAP,
MTHFD1L, UBC, EGR1, LRRFIP1, RSL1D1, KLF5, S100A10, RPS23, OSBPL3, S100A6, CUX1, ANXA3, RPL32, RPL7A, RPS13, FTH1, SBF2, DDX56, SRGAP1, KLF3, COG5, LOC102724023, CD36, DENND1A, VDAC1,
RPS16, RPL37, SQSTM1, SEMA3B, INSIG1, RPL26, ANK3, TMSB10, RPL13A, CANX, AKAP12, RPL12, RPL31, LMAN1, ARF1, RPL19, SKAP1, RPL35A, RPL7, EEF2, GPHN, RPL11, PATJ, RABGEF1, RPL5
